Organism: Rattus norvegicus
Source: Enrichr library DrugMatrix
Set type: genes differentially expressed in rat or human cells and tissues after a compound
Resource: https://ntp.niehs.nih.gov/drugmatrix/

Up-regulated or higher (333):
Mpst, Pcdh19, Ankrd10, Rnf10, Hcfc1r1, C17h6orf62-ps1, Hrc, Micos10, Fxr2, Bzw2, Cd36, Pcbp1, Atp5po, Nlgn2, Tln1, Dsp, Pacsin2, Hspb7, Rps3a, Mdh2, Esd, Cops6, Shank3, Rpl10a, Afg3l2,
Pde4dip, Flna, Immt, Mrps16, Macrod1, Dstn, Gda, Akt2, Bckdhb, Jup, Psmc5, Ppp2r1b, Hand1, Ltbp4, Gosr1, Wsb2, Idh3g, Lypla2, Zeb1, Hacd1, Acot13, Trio, Btbd1, Smpd1, Cltc,
Rere, Egln1, Plec, Ezr, Rraga, Slc35f5, Cd48, Tnni3k, Nr0b2, Rnasek, Mpc1, Ptpn11, Ubr5, Sod1, Sorbs1, Plcg1, St3gal5, Vim, Clic4, Oxr1, Cryab, Myl3, Snx33, Camk2n1, Pts,
Egln3, Rtl8a, Mylk3, LOC100125365, Unc5a, Ldb3, Nptn, Cfl1, Prdx1, Acta1, Ldha, Hip1, Uqcrc2, Ybx3, Tmem65, Ndufa5, Sptbn1, Rmnd5a, Agrn, Cavin2, Selenow, Itm2c, Atp5mf, Plcd1, Pcolce,
Cdv3l1, Oxa1l, Ap2m1, Thbs4, Mesd, Copa, Alpk3, Ccng1, Usp7, Phldb1, Tnni3, Ehd4, Adam15, Aldh6a1, Acadl, Sec31a, Pttg1ip, Phospho1, R3hdm2, Rcan2, Rgs5, Slc2a4, Dlc1, Rpsa, Cggbp1,
Retsat, Mlip, Crat, Pfdn1, Rasa1, Ciao2b, Rpl10, Rbm25l1, Pfkm, RGD1561181, Mapk8ip1, Clcn1, Atp5pb, Ppp1r12c, Cox6a2, Sypl1, Dynll1, Cpd, Nisch, Zfp36l2, Hk1, Got2, RT1-DMb, Ppp3r1, Bhlhe41,
Psmb7, Ube2e2, Swi5, Mapt, Kdelr1, Rpl23, Kmt5a, Rps11, Cox7b, Rps8, Cnot8, Wipf1, Inha, Itgb1, Csrp1, Ehd1, Sugp2, Prkar1a, Lrrfip2, Tpm2, Csrp3, Atp5mc3, Tmem38a, Thada, Trim28,
Atp5mc1, Rpl39, Sparc, Myadm, Park7, Rtn4, Dhrs1, Pafah1b1, Nnat, Klf9, Rpl29, Myh11, Eln, Pdia3, Gstp1, Pyroxd2, Cs, Adamtsl4, Mims1, Arl6ip5, Mybpc3, Cdk19, Cox18, Chrna1, Itgb1bp2,
Etfb, Col6a3, Ndufa10l1, Lrp1, Penk, Dynll2, Adgre5, Ppp1r18, Pnpla2, Mtmr6, Hspa8, Plekhb2, Fitm2, Tmem256, Clic2, Ctbp1, Atp5mc2, Slc25a20, Tmed9, Cpt2, Ncoa1, Acvrl1, Ldhal1, Loxl1, Phlda3,
Cavin1, Nme2, Pdrg1, Atp1b1, Rps19, Gja1, Fblim1, Snx3, Ehd2, Psme4, Bri3, Inpp5a, Raly, Mmp15, Postn, Stard7, Bckdk, Acta2, Ckm, Slc12a7, Hnrnpm, Ergic1, Lamp2, Slc6a8, Tcf4,
Ccn3, Rhoa, Samm50, Srsf5, Nnt, Palm2akap2, Trak1, Mgp, Arhgap21, Pln, Hsf1, Enpep, Kgd4, Msh2, C10h5orf15, Tjp1, Olig1, Hspe1, Emc10, Ucp2, Pdk2, Clu, Cox5a, Mrps18b, Tep1,
Atp5f1a, Rad23b, Nudt4, Dcn, Gpc1, Hectd1, Anp32a, Isg20l1, Ndufb5, Son, Tpt1, Eml2, Gstm5, Slc25a3, Hspa4, Mfap5, Anp32e, Ctsd, Pls3, Nr1h2, Slc4a3, Scn1b, Calm2, Eci3, Fhl1,
Atp6v1f, Ahdc1, Atp5f1d, Cbx6, Echs1, Ddx24, Col4a1, Hipk2, Apoe, Fez2, Acat1, Fhl2, Cav1, Actn2, Rack1, Sparcl1, Uqcrh, Stx7, Lamb2, Nr1d2, Tmem50b, Ppp2cb, Tns1, Vegfa, Cycs,
Tagln, Fth1, Ctdsp1, Arl8b, Ldhb, Cul3, Ndufb10, Srrm2

Down-regulated or lower (267):
Abra, Acaa2, Acadm, Acads, Acadvl, Acsl1, Acsl3, Acss2, Acyp1, Ada, Adamts1, Adora3, Adprhl1, Agl, Auh, Aifm1, Akr1a1, Alas2, Amfr, Anapc5, Apoa1, Apoo, Aqp7, Araf, Atf3,
Atp5f1c, Atp6v1c1, Bag3, Banf1, Bmal1, Bnip1, Bola1, Bola3, Bpnt1, Btg2, Card19, Cavin3, Ccdc80, Ccl5, Cd74, Cdc50a, Chchd3, Ciapin1, Cidea, Cisd1, Clpx, Clybl, Cmbl, Cops4, Cops9,
Cox14, Cox7a2l, Cox8b, Cpt1b, Cyb5a, Ddc, Ddx6, Decr1, Depp1, Dhrs7c, Dnaja2, Dnpep, Doc2g, Dus1l, Dusp2, Dync1i2, Dync1li2, Eif2b4, Eif2s1, Eif5, Eif5b-ps1, Enc1, Ephx2, Faap24, Fabp1,
Fabp2, Fbxw5, Fos, Furin, Fyttd1, G0s2, Gadd45a, Gadd45gip1, Galnt2, Gbe1, Gclm, Gfm1, Gipc2, Glod5, Gpx3, Grpel1, Guk1, H1f0, Hadh, Hadhb, Hccs, Hdac5, Hhatl, Higd2a, Hmga2,
Hnrnpk, Hprt1, Hrg, Hspa5, Hspb6, Ibsp, Id3, Ier2, Ifrd1, Igfbp5, Il6st, Inhbe, Ivd, Junb, Kcna2, Kcnt1, Klf4, Kmt2b, Kti12, Lage3, Lamtor2, Laptm4b, Ldaf1, Lias, Lmcd1,
Lmod2, LOC120101643, LOC494529, LOC690109, Luc7l2, Lum, Maf1, Mag, Marcks, Mcee, Mcrip2, Mef2a, Mgat3, Mmp14, Mrpl15, Mrpl42, Mrpl45, Mrps23, Mrps24, Mrps27, Mrps31, Mrps35, Mtus1, Myh9, Naxe,
Ndrg4, Ndufaf8, Ndufb11, Ndufb7, Ndufb8, Ndufs2, Ndufs7, Ndufv2, Nedd8, Nfe2l2, Nptxr, Nsa2, Paqr6, Pcmtd2, Pdk4, Pdlim3, Pdp1, Pecr, Pgap6, Pgk1, Phlda1, Pklr, Pkp2, Pla2g5, Plat,
Plpbp, Podxl, Popdc2, Ppa1, Ppp1r3c, Prap1, Prph, Prps1, Psma2, Psma4, Psma6, Psmb3, Psmd2, Psme1, Psme2, Ptp4a3, Puf60, Pxmp2, Rangrf, Rbm10, Rd3l, RGD1565889, Rhobtb2, Rhog, Rnpep,
Rpl12, Rpl21, Rpl6, Rps15, Rps17, Rps20, Rps6, Rrad, Rrp7a, Rufy1, Rxrg, S100a1, Sar1b, Schip1, Scn7a, Sdcbp, Sdhb, Secisbp2l, Selenoh, Selenop, Sert1, Sirt5, Slain2, Slc25a4, Slc38a2,
Slc4a1ap, Sln, Smad5, Smim7, Snn, Snw1, Spink8, Stk10, Suclg1, Tacr1, Tagln2, Tbca, Tigar, Timm10, Tln2, Tmem14c, Tmem222, Tmem41a, Tmem82, Tpd52l1, Tppp3, Tprg1l, Trnt1, Tsc22d1, Ttc1,
Txnip, Uba2, Ube2b, Ube2g2, Ugp2, Uqcc2, Use1, Vdac2, Vdac3, Vps51, Wdr1, Xirp1, Ybx1, Ypel3, Zfp36, Zfp36l1, Zfx

Gene set: Celecoxib-400 mg/kg in Corn Oil-Rat-Heart-3d
